Acetazolamide
Homo sapiens, Harmonizome dataset DeepCoverMOA Drug Mechanisms of Action

A thiadiazole that has formula C4H6N4O3S2. (Chemical Entities of Biological Interest Ontology, CHEBI_27690)

Link: https://pubchem.ncbi.nlm.nih.gov/compound/1986
Set type: drug perturbation
Association: gene-small molecule associations by differential expression of gene following small molecule perturbation
Measurement: protein expression by mass spectrometry

High expression (99):
IL13RA1, TTN, PCBD1, RPL26, MTNAP1, NCKAP1L, C4orf33, VCF1, FGB, LIMCH1, DNAJC24, JAK3, GAPDH, TATDN2, PACRGL, TNK2, IP6K2, CLCN3, ROR1, RPL31, ECM1, MT1L, YBX3, PRMT6, NEU3,
STK17B, SUCO, TSR2, FGA, JPT1, CMC4, PHLPP1, HECA, PMS2, SYDE1, PLOD2, SORT1, CNBP, TIMM13, COMMD8, SNIP1, RPL36AL, HNRNPU, ETV6, N4BP3, SLC35A3, NIPSNAP3A, COMMD3, TBC1D12, SF3B5,
FN1, CEP63, PHLDA1, ISCA2, LIX1L, KDM3A, HNRNPA2B1, HDAC5, AASDH, SET, S100A10, RFX2, ETAA1, TNNC2, PMS1, EIF5A2, ATP5PF, FYN, PDK1, PLXNB1, GMFB, RASSF2, PABIR1, WSB2, HMGCL,
ELOB, LAMTOR4, TPT1, ASB13, SPICE1, SIAH1, POLE4, ACAP3, SP100, CKS2, SNRPF, RYK, ZNF721, VAV1, MATR3, PAIP1, HROB, HNRNPM, KIAA1143, RPS27A, GINS4, CALU, ANKRD26, EEF2KMT

Low expression (100):
- KMT2B (lysine methyltransferase 2B)
- MLH3 (mutL homolog 3)
- GREB1 (growth regulating estrogen receptor binding 1)
- CFAP58 (cilia and flagella associated protein 58)
- CCDC110 (coiled-coil domain containing 110)
- ZNF623 (zinc finger protein 623)
- BBS9 (Bardet-Biedl syndrome 9)
- NR4A2 (nuclear receptor subfamily 4 group A member 2)
- MFAP3 (microfibril associated protein 3)
- TMC4 (transmembrane channel like 4)
- ZNF268 (zinc finger protein 268)
- HSPBAP1 (HSPB1 associated protein 1)
- TNFRSF1A (TNF receptor superfamily member 1A)
- MID2 (midline 2)
- RAP1B (RAP1B, member of RAS oncogene family)
- TNFRSF12A (TNF receptor superfamily member 12A)
- ADCY10 (adenylate cyclase 10)
- SLC25A36 (solute carrier family 25 member 36)
- TTC9C (tetratricopeptide repeat domain 9C)
- HECW1 (HECT, C2 and WW domain containing E3 ubiquitin protein ligase 1)
- SLC6A6 (solute carrier family 6 member 6)
- PUS10 (pseudouridine synthase 10)
- RNF130 (ring finger protein 130)
- ATXN7L3B (ataxin 7 like 3B)
- CREBZF (CREB/ATF bZIP transcription factor)
- JAGN1 (jagunal vesicle mediated transporter 1)
- TRIM37 (tripartite motif containing 37)
- PLA2G12A (phospholipase A2 group XIIA)
- HOXA10 (homeobox A10)
- HNRNPK (heterogeneous nuclear ribonucleoprotein K)
- TNFRSF21 (TNF receptor superfamily member 21)
- F2RL1 (F2R like trypsin receptor 1)
- ZNF362 (zinc finger protein 362)
- RTL8C (retrotransposon Gag like 8C)
- SPIN4 (spindlin family member 4)
- SERPINB8 (serpin family B member 8)
- BTBD3 (BTB domain containing 3)
- ZBTB3 (zinc finger and BTB domain containing 3)
- EPDR1 (ependymin related 1)
- CYP4V2 (cytochrome P450 family 4 subfamily V member 2)
- CEP57 (centrosomal protein 57)
- ACSL6 (acyl-CoA synthetase long chain family member 6)
- HDAC4 (histone deacetylase 4)
- VWA5A (von Willebrand factor A domain containing 5A)
- TLL2 (tolloid like 2)
- RNF5 (ring finger protein 5)
- SLC10A4 (solute carrier family 10 member 4)
- ADPRH (ADP-ribosylarginine hydrolase)
- RAD52 (RAD52 DNA repair protein)
- TMEM40 (transmembrane protein 40)
- ADAP2 (ArfGAP with dual PH domains 2)
- SMIM19 (small integral membrane protein 19)
- ATF6B (activating transcription factor 6 beta)
- KIAA0825 (KIAA0825)
- MT2A (metallothionein 2A)
- FKBP1A (FKBP prolyl isomerase 1A)
- TTC8 (tetratricopeptide repeat domain 8)
- ATL1 (atlastin GTPase 1)
- ZC3H12C (zinc finger CCCH-type containing 12C)
- SULF2 (sulfatase 2)
- SERINC3 (serine incorporator 3)
- FAM133A (family with sequence similarity 133 member A)
- MAF1 (MAF1 negative regulator of RNA polymerase III)
- TSC22D2 (TSC22 domain family member 2)
- PLGRKT (plasminogen receptor with a C-terminal lysine)
- LMLN (leishmanolysin like peptidase)
- IFIT3 (interferon induced protein with tetratricopeptide repeats 3)
- INPP5J (inositol polyphosphate-5-phosphatase J)
- MALRD1 (MAM and LDL receptor class A domain containing 1)
- VIM (vimentin)
- FAT2 (FAT atypical cadherin 2)
- OLFML3 (olfactomedin like 3)
- ADAMTS7 (ADAM metallopeptidase with thrombospondin type 1 motif 7)
- ZNF524 (zinc finger protein 524)
- HERPUD1 (homocysteine inducible ER protein with ubiquitin like domain 1)
- NR1D2 (nuclear receptor subfamily 1 group D member 2)
- C7 (complement C7)
- B2M (beta-2-microglobulin)
- DOCK4 (dedicator of cytokinesis 4)
- SLC35F6 (solute carrier family 35 member F6)
- SLC1A4 (solute carrier family 1 member 4)
- PRXL2A (peroxiredoxin like 2A)
- MEX3C (mex-3 RNA binding family member C)
- TUBAL3 (tubulin alpha like 3)
- SH3BP5 (SH3 domain binding protein 5)
- ANAPC11 (anaphase promoting complex subunit 11)
- DAAM1 (dishevelled associated activator of morphogenesis 1)
- PNPO (pyridoxamine 5'-phosphate oxidase)
- MSLN (mesothelin)
- ZDHHC2 (zDHHC palmitoyltransferase 2)
- LMBRD1 (LMBR1 domain containing 1)
- LRP6 (LDL receptor related protein 6)
- SCNM1 (sodium channel modifier 1)
- RPP21 (ribonuclease P subunit p21)
- MT-CO1 (mitochondrially encoded cytochrome c oxidase I)
- COQ10B (coenzyme Q10B)
- MTRF1 (mitochondrial translation release factor 1)
- PHF1 (PHD finger protein 1)
- RMDN2 (regulator of microtubule dynamics 2)
- OGFOD3 (2-oxoglutarate and iron dependent oxygenase domain containing 3)
